Organism: Homo sapiens
Source: Harmonizome dataset LINCS L1000 CMAP Signatures of Differentially Expressed Genes for Small Molecules
Set type: small molecule perturbation
Association: gene-small molecule associations by differential expression of gene following small molecule perturbation
Measurement: gene expression by L1000 assay

Increased expression (509):
1060P11.3, AAMDC, ABCG1, ABHD3, ACAD8, ACLY, ACOT7, ACP5, ACSL3, ADCY9, ADGRF5, AHCYL1, AK1, ALAS1, ALDH2, ALDOC, ALOX15B, ALOX5, ALOX5AP, AMIGO2, ANO10, APLP2, AQP3, ARHGAP25, ARHGAP32,
ARHGEF18, ARID4B, ASMTL, ASNS, ASRGL1, ATG2A, ATOX1, ATP6V1D, ATP6V1E1, ATP6V1G1, BAG3, BANK1, BASP1, BBLN, BBX, BCL3, BHLHE41, BIK, BLVRB, BNIP3L, BPGM, BSG, BST2, BTG2, C1QB,
CA1, CA2, CAB39, CACNA2D2, CALCOCO2, CALM1, CAMK2G, CAP1, CAPN3, CCDC92, CCND3, CCNG2, CCP110, CD22, CD37, CD46, CD47, CD52, CD55, CD74, CD81, CD9, CDH1, CDK7, CDKN1C,
CEACAM1, CEP15, CETN2, CGA, CGRRF1, CHEK2, CHGB, CHI3L1, CHMP4A, CHMP5, CIB1, CITED2, CLCA1, CLDN10, CLDN3, CLIC3, CLIC4, CLIC5, CLPTM1, COG5, COL3A1, COMP, CORO1A, COTL1, CPM,
CPS1, CRISPLD2, CSGALNACT1, CSRP1, CTH, CTR9, CTSV, CTSZ, CX3CR1, CXCL13, CXCR4, CYB5R1, CYBB, CYFIP2, CYLD, CYTH1, DAB2, DACH1, DACT1, DCTN3, DCXR, DDIT3, DGKA, DHCR7, DHRS2,
DNAJB1, DNAJB2, DNAJB4, DNAJB9, DNAJC6, DRC9, DSTN, DUSP10, DUSP6, E2F2, EDN3, EEF1A2, EFHD1, EFNB2, ELOVL5, EMX2, ETV5, EZR, FADS2, FADS3, FAM117A, FBP1, FBXO11, FCER1G, FDFT1,
FHL1, FOLR1, FOXO4, FUCA1, FYB1, FZD7, G6PD, GABARAPL2, GADD45B, GATM, GCA, GJA1, GLO1, GLRX, GLS, GM2A, GNA11, GNAI2, GOLGA7, GOLGB1, GOLM1, GPD1L, GPN3, GPR137B, GRN,
GSN, GSTP1, GTF2B, H1-0, H1-2, H2BC5, H3C10, H4C8, HAB1, HECA, HERPUD1, HEXIM1, HK1, HLA-B, HLA-C, HLA-DQA1, HLA-DQB1, HMG20B, HMGCS1, HMOX1, HOXC6, HPCAL1, HPGD, HSD11B1, HSD17B12,
HSDL2, HSPA1A, HSPA2, HSPA6, HSPA8, HTATIP2, ICAM1, ID2, IDI1, IFI27, IFI44L, IFI6, IFIT1, IFITM1, IGFBP2, IGFBP3, IGFBP5, IGHM, IGKC, IGKV1-5, IGKV4-1, IGL, IGLJ3, IGLV2-23, IMPA2,
INHBA, IQGAP1, IRF7, IRF8, ISG15, ITM2A, ITM2C, ITPKB, JPT1, JUNB, KATNB1, KCTD12, KCTD5, KLHL24, KRT17, KRT7, KRT81, L1CAM, LBH, LDHB, LDOC1, LGALS1, LGALS3, LGALS3BP, LGMN,
LIMA1, LIMCH1, LITAF, LPIN1, LSR, LTA4H, LTBP1, LTBP3, LYPD3, MAB21L2, MAF, MAGEB2, MAP1A, MAP1LC3B, MAP7, MAPT, MAST3, MCOLN1, MDH1, ME1, MGP, MGST3, MICAL1, MICAL2, MICB,
MIR22HG, MKNK2, MLF1, MLLT11, MLXIP, MPDZ, MS4A4A, MSMO1, MT1E, MT1F, MT1G, MT1H, MT1HL1, MT1X, MT2A, MX1, MYBL1, NBL1, NCALD, NCOA3, NDRG1, NDUFV1, NEAT1, NEFH, NET1,
NEU1, NFIB, NHERF1, NLRP2, NME5, NOSIP, NOTCH1, NPC1, NPR3, NR2F1, NR4A2, OAT, ODC1, OGA, OLFM1, OLFM4, OPN3, OPTN, OXTR, PAN2, PAPSS2, PBXIP1, PCSK1, PCYOX1L, PDCD6,
PDE6D, PDPK1, PFKM, PGGHG, PHKG2, PHLDA2, PIK3CD, PIM1, PLA2G15, PLAAT3, PLAT, PLAU, PLCB3, PLCB4, PLD3, PMEL, PNMA2, PNP, POLB, PPARD, PPL, PPP1R3C, PRDX1, PRKAR2B, PRKCB,
PRKCD, PRKCH, PRKCZ, PRSS2, PRSS3, PRUNE2, PSAP, PTGDS, PTP4A1, PTPN1, PTPRD, PXDN, QPCT, RAB11FIP1, RAB31, RAD9A, RAMP1, RARRES1, RASA4, RBKS, RBP1, RGS10, RGS2, RGS4, RIMS3,
RIOK3, RNF167, RNMT, ROGDI, RPA3, RPS6KA1, RPS6KA2, RRAGC, RRAS, RTN2, RTN3, RUBCNL, SARAF, SAT1, SC5D, SCD, SCG5, SCGB2A2, SCPEP1, SDC4, SEC63, SEPTIN6, SERPINB5, SERPINB9, SERPINE1,
SERPINE2, SERPINI1, SFN, SFRP4, SFTPB, SGK1, SH3GLB2, SIGIRR, SIK1, SKAP2, SKP1, SLC14A1, SLC15A2, SLC1A1, SLC24A3, SLC25A36, SLC25A4, SLC26A2, SLC26A3, SLC2A5, SLC31A1, SLC37A4, SLC46A3, SLC4A1, SLC4A4,
SLC75A1, SLC9A6, SMPD1, SNN, SOX11, SPAG9, SPARC, SPEN, SPINK2, SPINT2, SPOCK2, SPTAN1, SQSTM1, SRD5A1, SRGN, ST3GAL5, ST6GALNAC2, STAT1, STAT3, STIMATE, STK17A, STOM, STX1A, STXBP1, SULF1,
TACSTD2, TAX1BP1, TBPL1, TBX2, TCF4, TCFL5, TFRC, TGM2, THBS2, TIMP3, TKTL1, TLE4, TM7SF2, TMEM41B, TNC, TNFAIP2, TNFSF10, TOB1, TPD52, TPD52L1, TPM2, TPST2, TRAK2, TRAPPC4, TRIB2,
TRPM4, TSLIG3A, TSPAN13, TSPAN7, TSPYL5, TST, TUBA1A, TUBA4A, TUBB2A, TUFT1, TXNIP, UBE2A, UBR7, UCHL1, UCP2, UGCG, VAMP1, VAMP3, VAMP7, VCAM1, VCL, VIM, WDR47, WDTC1, WFDC2,
WFS1, WIPI1, WLS, YPEL5, ZBTB18, ZDHHC11, ZNF423, ZNF586, ZSCAN18

Decreased expression (415):
QKI, RGS5, AUTS2, ADI1, ZFP36L1, ALB, GABRP, CYP1B1, NFKBIA, CRYAB, LPP, SPRY1, PFDN4, CADPS2, CDK14, COL6A1, HOXB2, QPRT, SPINK1, DUSP1, KIAA0753, CXCL3, MAPK13, PTPRO, ANXA7,
ZHX2, SNRPE, UGT2B28, USP7, S100A7, CFLAR, APOB, NRN1, MXRA5, AHSG, VTN, ERBB3, PUF60, OBSL1, SOX9, ENO1, PLBD1, HSD17B11, SYNCRIP, CDC45, LPAR6, TBC1D9, RBP4, MARCKS, DLC1,
SLC25A15, GPX2, GTSE1, KRT15, OGFOD3, TM4SF1, LMNB1, AGTR1, TRIM2, CHAC1, IRAK1, MET, AZGP1, RCN1, CAST, POSTN, KRAS, AKR1C2, CSTA, IFRD2, ALDH3A1, KANK1, CA9, CXCL8, IGFBP1,
CPE, TGFBI, MYC, STEAP3, ADORA2B, CXCL14, FGB, GRIA2, CAMK2N1, RGCC, LOX, ENC1, KRT13, TIMM13, PON2, SP3, SERPINB2, PIR, MYRF, RAD23B, SRSF4, TP53I3, MTARC1, NRIP1, STAT6,
MALT1, KPNB1, SFRP1, AQP9, SPRR1A, SERPINF1, TUBB, FERMT1, HSD17B2, SLC43A3, IL4R, RUNX1T1, CDC25B, RNF43, PROM1, TLCD3A, PHLDA1, COMT, PSCA, ORM1, APOA1, PLEKHA5, FOSL1, SNAI2, FGFR2,
MEIS2, RDX, ARHGDIA, KRT14, LTF, PRMT1, MYO5C, HMGB2, SMAGP, SCGB1D2, SDC2, GBP2, SPART, CALML5, RBPMS, TNNC1, TGFBR2, SORBS3, CDKN1B, NETO2, RCBTB2, GABPB1, CASP7, ST6GAL1, DICER1,
AKAP8, RELN, STK39, USP22, RPIA, COA3, WWP1, CRIP1, ITPRID2, DPT, MAFF, ATF1, CA12, TLK1, ELF1, TF, VSNL1, MPDU1, EPCAM, AKR1C1, THBS1, ID1, ATF5, DCLK1, PDAP1,
FRZB, SLC35F2, MZT2A, GTF2H5, GZMB, FGFR3, BMP4, PEG3, UBE2E3, SCUBE2, SERPINA1, ACTN1, RPL37A, ZWINT, AK4, SYBU, MSL1, STEAP1, KRT5, PARP2, GPM6B, RPS27L, ABCC3, SRSF1, KRT23,
CCNA2, AHNAK2, VCAN, S100A2, CAV1, GLUL, HNRNPD, ZBTB38, ECPAS, UFC1, RRS1, BAZ1A, EMP1, ARL4A, GASK1B, IER3, KLF6, CTSE, PTX3, ERAP2, DCN, PDGFC, TRIB1, CDH19, SRC,
PGLS, LMO3, CALD1, FOXM1, TCERG1, LGR5, TIMM9, KIF20A, COCH, GREM1, SCRN1, ROBO1, VDAC1, LYZ, STK26, SIAH2, ZMYND11, ANK3, LAMB1, ANXA1, APOBEC3B, PPIF, BEX1, NREP, PTPRZ1,
RHOBTB3, SLC39A8, CBFB, NUP62, TYMS, CYP4B1, WSB2, ESR1, MAPK6, FHL2, PLK1, GSTT1, EXOSC8, SMYD2, HNRNPA3, VTCN1, TSC22D1, G0S2, XBP1, GPC3, AKR1B10, EREG, CELF2, AMOTL2, TLE1,
FABP4, ZBTB20, DKK1, CD8A, KCNJ16, YBX3, NID1, DLG5, KEAP1, TNS3, S100A8, MDK, CADM1, KRT19, PECAM1, RPL38, LOC100129361, ID4, HDDC2, ERBB2, ZBED1, CCND1, F5, ALDH1A1, SPR,
GTPBP8, CST7, ALDH5A1, CD24, RBM3, CPA3, INAVA, FBLN1, FXN, YWHAE, ITIH2, HLA-DPA1, BTG1, HDGF, EEF1D, NFE2L2, CFI, BID, TOX3, PDZK1, IFI16, TSPAN8, CKAP4, TSKU, KHDRBS3,
KYNU, SELENOP, RNF128, LRRC41, IGFBP6, SORBS2, LAPTM4B, PLAGL1, RSL1D1, CEBPA, LAMC1, ZIC1, GAS2, HNRNPDL, MARCKSL1, GBE1, EIF5, MCTP1, DCK, ALCAM, ANP32B, WEE1, TNPO1, HOPX, SLC27A2,
SUV39H1, HACD3, APOA2, AP1S2, SPRY2, ARPP19, SCGB2A1, NUSAP1, ATXN10, SLAMF7, NUP50, KCNJ15, BPTF, NSMAF, AREG, LPL, RBMX, GBP1, GUCY1A1, POLE2, EMP3, NBN, ERAP1, EIF5A, ASPH,
C6orf62, CYTIP, DDB2, C1R, ZFP36L2, TBL1X, IL1R2, MMD, IGF2BP2, HOXA5, SLC7A11, SENP6, AKR1C3, AKAP1, PLPP3, KLF5, SCAND1, PRDX4, ADGRG6, ADH1B, S100P, PDGFD, ZMYND8, TFF1, S100A10,
MRPS30, CDK6, GSAP, SINHCAF, SLC27A3, VEZF1, SOX4, MSLN, PGC, FTH1, HMGA1, MAPK1IP1L, GPNMB, MECOM, ANGPTL2

Gene list: BRD-A19037878_trichostatin A_HEPG2_6.0_h_10.0_um
